Adenosine_CHP-212
Homo sapiens, Harmonizome dataset Tahoe Therapeutics Tahoe 100M Perturbation Atlas

Adenosine perturbation in CHP-212 cell line (Tahoe Therapeutics)

Set type: drug perturbation
Association: gene-drug perturbation associations by differential expression of gene following drug perturbation
Measurement: gene expression by RNA-seq

Increased expression (100):
IGF2, MYCN, VEGFA, PDE10A, TRIO, FN1, NALF1, BPTF, EEF2, CEMIP, IMMP2L, EEF1A1, RPL23, RPS3, ITPRID2, GSE1, BRD2, CD55, GAB2, RASSF8, PDE4D, PITPNC1, RUNX1T1, SMYD3, ST6GALNAC3,
BOD1L1, SMAD3, EPC2, DNMBP, NACA, TPST1, RPL34, MACF1, HLA-B, SET, LAMB1, TBX2, NPAS2, ZNRF1, AOPEP, RACK1, MT2A, CDK6, RPS17, ZMIZ1, HSPA8, FRMD6, PTPRE, THRAP3, PCCA,
FAT1, SLC6A6, LUC7L2, EP300, CTSB, FLT1, CAMK1D, EIF4B, PRRC2B, PNN, JARID2, COL5A2, TSC22D1, PRRC2A, PABPN1, NR4A3, CALM2, RPL11, SYNCRIP, ITGB1, PLAT, ADAMTS9, STAT1, PLEKHA4, SKIL,
ZNF146, ATN1, NEDD4L, SRRM2, PDE3A, THADA, SYTL3, AGAP1, IMPDH2, GLI2, HDAC4, ANGPTL4, UBE3A, PLEC, ANTXR1, TSHZ1, ANKRD11, FOXO1, SRRM1, FAM107B, RPL37A, PHOX2B, BASP1, RPL3, MAPK8

Decreased expression (100):
DDX1 GAPDH NRG1 HSP90B1 HELZ HSPA5 VIM VCL COL3A1 GULP1 MED13 WDR45B UBR5 LPIN1 FAM13A RPL35A RAB1A AKT3 TOP2A TRIB2 MSI2 AHNAK PPM1D NPEPPS SOS1
ARID4B PTMA KDM3A RBPJ CDH10 FNDC3B EXT1 NCAM2 SLC8A1 NREP ASH1L TNRC6B ANKHD1 HSPD1 SEC31A REV3L SPAG9 PTK2 P4HB ZNF292 RPLP1 LRPPRC B3GALT1 AUTS2 HNRNPA2B1
HMGB2 KPNB1 MEIS2 CCND1 TAF1D CDC27 MDM2 PCDH9 HIP1 OGA CLTC SCD MARK3 MBTD1 QKI LCORL PARD3 RPS24 CLINT1 WSB1 TLK2 MBD5 SETD5 DLG1 BIRC6
RLF DDIT4 RBMS3 ANXA2 TBL1XR1 PRKDC ITGA1 MAP3K2 YTHDF3 CANX MEF2A HSP90AA1 H3-3B CNOT1 NBEA BICD1 ZNF609 BSG LMNA MYO6 FRMD4A RPS6KC1 FBXO11 SSBP2 PABPC1
